Organism: Homo sapiens
Source: Harmonizome dataset LINCS L1000 CMAP Chemical Perturbation Consensus Signatures
Set type: small molecule perturbation
Association: gene-small molecule associations by differential expression of gene following small molecule perturbation
Measurement: gene expression by L1000 assay

Increased expression (12):
- HSPA8 (heat shock protein family A (Hsp70) member 8)
- KCNH2 (potassium voltage-gated channel subfamily H member 2)
- EML2 (EMAP like 2)
- PKNOX2 (PBX/knotted 1 homeobox 2)
- ARID3A (AT-rich interaction domain 3A)
- PTPN22 (protein tyrosine phosphatase non-receptor type 22)
- BIN2 (bridging integrator 2)
- ANK1 (ankyrin 1)
- MIR600HG (MIR600 host gene)
- DUSP13B (dual specificity phosphatase 13B)
- DUSP22 (dual specificity phosphatase 22)
- FXR1 (FMR1 autosomal homolog 1)

Decreased expression (17):
PSMB8, MMRN2, PTK2, EMCN, ADGRL4, ULK4, CCL15, CALCRL, RIPK1, PLVAP, ITGB1BP1, CREB1, PTPRB, HLA-F, ARHGEF15, MECOM, ECM1

Set: BRD-K95470847
